Gene list: Prmt5 Sustaining Adlut Hematopoiesis GSE69937 1
Species: Mus musculus
Database: Enrichr library RNAseq Automatic GEO Signatures Mouse
Study: GSE69937
Set type: genes differentially expressed between conditions of a GEO RNA-seq study

Up-regulated or higher (250):
1700109H08Rik, 4931422A03Rik, Aatk, Abca1, Abca7, AC109138.1, AC139131.1, Adam1a, Adamts10, Adgrl4, Afap1l1, Ahnak2, Ak4, Akap13, Akap9, Alcam, Amy1, Arhgap32, Arhgef40, Armcx4, Atosa, Atp8b3, Auts2, Bahcc1, Baz2b,
Bbc3, Bcl2l13, Brdt, Btbd8, C130073F10Rik, C1qtnf7, C4b, Cacna2d2, Camk2a, Carns1, Cc2d2b, Ccdc154, Ccdc57, Ccl19, Ccr2, Cd80, Celsr1, Celsr3, Cfap53, Cgnl1, Chd5, Chd6, Cldnd2, Clec4e, Clnk,
Cntnap1, Col4a1, Col4a2, Coro2a, Cpne1, Csn2, Cul9, Cxcr6, Cysltr2, D630023F18Rik, Dbndd1, Dennd3, Deptor, Dnajc6, Dst, Dync2h1, Dytn, Eda2r, Efcc1, Efnb2, Eml5, Epha2, Epha7, Erg, Fam169a,
Far2, Fbn1, Fbxl20, Fndc3c1, Fth-ps2, Fxyd4, Galnt6, Gcnt4, Ghrl, GM11042, Gm11800, Gm11870, Gm12502, Gm12889, Gm12928, Gm13241, Gm13331, Gm13369, Gm13378, Gm14086, Gm16503, Gm17081, Gm17083, Gm18501, Gm18985,
Gm20445, Gm20784, Gm21378, Gm26528, Gm27026, Gm27149, Gm2810, Gm29609, Gm2974, Gm37119, Gm38038, Gm3883, Gm43833, Gm44648, Gm44790, Gm4956, Gm6652, Gm7694, Gm7972, Gm8506, GM9985, Gng3, Gpr20, Gpr61, Gramd1a,
Gramd1b, Grk3, Gsg1l, Gstm6, Hnf4a, Hps3, Hrc, Htr2a, Ighv6-6, Igkv15-103, Igsf10, Il1r1, Itga2b, Itgb3, Itpa-ps1, Jam3, Kansl2-ps, Kctd18, Kirrel3, Klf7, Lama5, Lpo, Lrig3, Lrp4, Ltbp3,
Map9, Med12l, Megf10, Hgf, Mid1-ps1, Mindy4, Mmp2, Mtfmt, Muc13, Myh11, Mysm1, Nav1, Nav3, Nlgn2, Nlrp1c-ps, Nrxn1, Olfm5, Or52u1, Orc4, Pam, Pde4b, Pdgfrb, Pear1, Per1, Phf20l1,
Phldb2, Pik3ip1, Plb1, Pramel3d, Prkce, Prrg4, Ptbp2, Ptk7, Ptpre, R3hdm1, Pan2, Rimbp2, Rnf169, Rnf180, RP23-355I5.3, RP23-79K4.4, Rph3a, Samd4, Sele, Selp, Serpine2, Sipa1l1, Slc24a3, Slc28a2b, Slc4a7,
Slc7a8, Slco3a1, Smt3h2-ps4, Snapc4, Snrnp200, Sos2, Spata31f1d, Spns2, Suco, Sulf2, Szt2, Tdg-ps2, Tdrd5, Tektip1, Tent5a, Tespa1, Thbs3, Thy1, Tlr12, Tmc5, Tmem131l, Tmem215, Tmem71, Tnfaip3, Tnip2,
Trp53inp1, Tshb, Ubqln5, Unc5a, Unc5d, Usp11, Usp48, Usp53, Usp54, Vldlr, Xkr4, Zbtb16, Zc3h6, Zfp112, Zfp408, Zfp462, Zfp512b, Zfp654, Zfp711, Zfp781b, Zfp945, Zgrf1, Zic5, Zmat3, Zmynd12

Down-regulated or lower (250):
Apoc2, Ift43, Pcbd2, Gmppb, Nccrp1, Ank1, Oas1g, Enpp3, Oas1a, Gamt, Pradc1, Slc52a2, Oas1h, Gm13167, Isyna1, Trbc1, Fgfbp3, Ifitm6, Gm11398, S100a8, Nxpe2, S100a6, Adpgk, Gpt, Pin4-ps,
Gm4945, Tagln3, Phospho1, 2610318N02Rik, Bst2, GM10702, Trgc1, Gm15542, Dhrs4, Ighm, Pla2g4c, Derl3, Camp, Dnase1l1, Isg15, Ccnd3, Myh10, Erfe, Mettl26, Cdo1, Pycr1, Abcg4, Uros, Asf1b, Irf7,
Anapc11, Ly6c2, Tubb3, Slc25a10, Gnb1l, Atp4b, Gm12696, Stub1, G6pdx, Atf5, Slc25a21, Gpx3, Rpl7-ps8, Gls2, Bphl, Apoo-ps, Pilra, Purg, Traf4, Adamts13, Fdxr, S100a9, Tradd, Pkhd1l1, Ocel1,
Hba-a2, Gm5960, Lcat, Gm13690, Aqp1, Nicol1, Rhd, Cachd1, Hpse, Ermap, Thap11, Bcat1, Igkv6-32, Meiob, Antkmt, Cpox, Ifrd2, Wdr55, Jmjd8, Ptchd1, Rps12-ps16, Sdf2l1, Pclaf, Spink2, Aif1,
Fcnb, Micu1, Mcemp1, Cmc2, Acot6, Ighg2b, Gstm4, Taf15, Podxl, Milr1, Igha, Qng1, Ankle1, Spmap2l, Sptb, Chil3, Slc22a23, Oasl2, Gm8991, Amacr, Btnl10, Gm12331, Ccne1, Slc36a2, Rnaseh2c,
Ms4a6d, Rtp4, Atf3, Ifi27l2a, Tspan33, Cfp, Stfa3, Ighd, Rogdi, Blvrb, Isoc2a, Cdkn3, Mgll, Asb17, Rsph3b, Zranb2, Gm7443, Spon2, Rab13, Cdr2, Igkc, Paqr4, Donson, Igsf8, Acsl6,
Apeh, Naxd, Gzma, Ly6a2, Hebp1, Plpp1, Creld2, Aldh1a7, Carhsp1, Tcf19, Gdpd1, Gemin4, Sh3tc2, Snca, Xaf1, Foxh1, Pld4, Pklr, Gm11836, Igkv9-120, Tk1, Pts, Cops6, Eif2s3y, Tifab,
Usp18, Uqcc6, Acy1, Gm42522, Spaca9, Tex21, Rgs10, Cldn13, Igkv1-135, Spire1, Tlcd4, Add2, Tm7sf2, St3gal6, Ndufaf1, Mthfsd, Gm7816, Carnmt1, Zfp969, Ifi30, Usf2-ps1, Cdk2ap2, Gpr84, Tmem109, Gm5134,
Mxd3, Gypa, Nme6, Ighv3-6, Ly86, Ighv1-53, Vps25, Ppm1m, Prmt5, Dynll1, Atp1b2, Gm3500, Gm15459, Klra7, Clec7a, Rexo2, Ifi35, C1qtnf12, Ppp1r35, Ngrn, Hmbs, Gm8194, Ak8, Paqr9, Tubb6,
Shisa8, H2ac11, Hgh1, Gm5963, Trgc4, Hba-a1, Lgals3, Ngp, Pilrb1, Sh2d4a, Lcn2, Amdhd2, Cd74, Ly6k, St3gal5, Plekhj1, Slc38a5, RP23-144N15.3, Rnpep, Klf1, Thyn1, Morn5, Trem2, E2f6, Smim1
